Gene list: CPC014 MCF7 6H-BRD-A75931230-10.0
Species: Homo sapiens
Database: Enrichr library LINCS L1000 Chem Pert
Set type: genes differentially expressed after treatment with a drug or compound
Resource: https://clue.io/

Up-regulated or higher (11):
- ATP6V1E1 (ATPase H+ transporting V1 subunit E1)
- CAPN10 (calpain 10)
- CLDN7 (claudin 7)
- CLN3 (CLN3 lysosomal/endosomal transmembrane protein, battenin)
- EP300 (EP300 lysine acetyltransferase)
- HEMK1 (HemK methyltransferase 1, mitochondrial release factors N(5)-glutamine)
- IMPG1 (interphotoreceptor matrix proteoglycan 1)
- PAGR1 (PAXIP1 associated glutamate rich protein 1)
- PTK2B (protein tyrosine kinase 2 beta)
- RBM6 (RNA binding motif protein 6)
- TMEM258 (transmembrane protein 258)

Down-regulated or lower (4):
- ACKR4 (atypical chemokine receptor 4)
- ELAVL1 (ELAV like RNA binding protein 1)
- REEP4 (receptor accessory protein 4)
- RREB1 (ras responsive element binding protein 1)
